Organism: Homo sapiens
Source: ChEA3 benchmark signatures
Content: genes that go down after a single transcription factor is knocked out, knocked down or overexpressed (GEO study)

Genes (189):
AMACR, DHCR24, SYT4, SMARCE1, RPL31, USP22, PXDN, RPL7, EIF4B, RPS15A, PABPC1, MME, NRP1, SELENON, RBM15B, PRR36, TJP1, RPL7A, ARF3, PRRC2B, RPSA, RPL39, RPS27, EFNB2, RTF1,
RPS24, MT-CO1, MAOA, FAM13A, RPL37, RACK1, HNRNPA1, ARHGAP29, FOXO3, CSRP1, DLG5, RPL17, RPS17, RPL6, TTC3, SLC12A2, RPS6, ZNF664, SEL1L, RPL3, RPL9P8, RPL23A, MT-ND6, MT-CYB, CALR,
FLNA, OPRK1, SLFN5, MT-ND4, ACKR3, RPL4, TMEM38B, RPS3, SLC35A4, ATP2B1, CTTN, U2AF2, DDC, SGPL1, AP2B1, ATP5F1B, TTYH3, RPL14, RPL29, TMSB10, HMGB1, SLC25A21, RAB5B, H2AZ1, MAPK1IP1L,
TLL1, ABLIM1, RBBP4, RPL36AL, GOLM1, RPLP0, NETO1, ARF5, RPL13A, WDR6, SLC44A1, ARHGDIA, MARCKSL1, CCNG2, MT-ND1, RPS3A, BARD1, NAP1L1, TXNIP, CPNE3, TUBB2A, TFPI, HMGN1, NDRG3, RPL32,
TOX3, ADAMTS1, NAMPT, NRIP1, LDHB, RPS18, HYOU1, SESN1, NPM1, EEF1A1, UGT2B17, CCNI, MAGED1, SEPTIN3, STMN1, SLITRK3, COBL, PAICS, MT-CO3, REPS2, PPP3CA, ELOVL5, PTMS, MT-ND2, RPL23,
TBC1D16, WDTC1, FTL, MIA3, RPS4X, PLK2, EHF, MT-ND4L, AIDA, TMEM123, PTMA, DDAH1, RPL5, ITGB1, ATP11A, RAB10, RPL12, ACP3, RPL15, SOX4, EIF4EBP2, MAP1B, PCBP2, TXNRD1, RPS20,
CCDC85C, TMEFF2, MT-ND5, EEF1G, NUCLEOLIN, SEPTIN11, GNG5, DBN1, TOX4, PARK7, GALNT10, TSC22D1, IMPDH2, RPL11, TUBA1B, MMP16, MT-CO2, SPINT2, TBL1XR1, ETV1, TP53INP1, MCCC2, PLOD1, MT-ATP6, PIK3R1,
PITPNA, GOLPH3L, NONO, TUBA1A, TNFRSF19, EIF4A1, FN1, UGT2B15, BCHE, PPIB, H3-3A, GLUL, SET, ADNP

Experiment: GATA2 SIRNA LNCAP HUMAN GSE38393 RNASEQ DOWN
